# pentoxyverine-4649

Organism: Homo sapiens
Source: Harmonizome dataset CMAP Signatures of Differentially Expressed Genes for Small Molecules
Set type: small molecule perturbation
Association: gene-small molecule associations by differential expression of gene following small molecule perturbation
Measurement: gene expression by microarray

Increased expression (98):
ADAP1 ADORA1 ALMS1 ALOX5AP ASCL1 ASTN1 B3GAT1 B3GNT4 BAAT BTNL2 CACNA2D1 CACYBP CNGB3 CNNM2 COBLL1 COMP CRP CXCR6 CYP3A5 CYP4F11 DCTN1 DDC EHD2 ELMO1 ERAP1
EXOC7 FBRS FUT7 GALNT14 GAST GLI2 GTPBP1 H2AJ HNRNPH1 HOXD9 HPCAL4 HPR HPS1 HSPB3 INS KCTD13 KDM4B KIF21B KSR1 LINC00216 LINC00652 LOC100131532 LOC100287387 MEG3 MMP11
MRTFA MTSS1 MYH14 NOP16 OAS1 OMD OR2H2 PADI4 PAX4 PCDH11Y PCDHB17P PIN1P1 PLA2G3 PMS2P3 POU6F1 PPP1R2C PRDM1 PRTN3 RGS12 RHAG RIN3 RPL35A RUNX1 RUNX1T1 SCN2B
SH2D3A SH3BP2 SIGLEC8 SLC16A6 SLC18A3 SLC39A9 SLC6A9 SSX1 ST14 ST8SIA4 TBKBP1 TDRD1 TDRD12 TESPA1 THOC5 TMEM140 TNFRSF11B TP63 TREM1 WNT8B ZNF223 ZNF37BP ZNF407

Decreased expression (99):
- ABCA7 (ATP binding cassette subfamily A member 7)
- ACADSB (acyl-CoA dehydrogenase short/branched chain)
- ADAT1 (adenosine deaminase tRNA specific 1)
- ADGRG6 (adhesion G protein-coupled receptor G6)
- AGPS (alkylglycerone phosphate synthase)
- AKR1B1 (aldo-keto reductase family 1 member B)
- ALG12 (ALG12 alpha-1,6-mannosyltransferase)
- AMT (aminomethyltransferase)
- C1R (complement C1r)
- C1S (complement C1s)
- CASD1 (CAS1 domain sialic acid O acetyltransferase 1)
- CASZ1 (castor zinc finger 1)
- CCDC85C (coiled-coil domain containing 85C)
- CD68 (CD68 molecule)
- CEP131 (centrosomal protein 131)
- CISH (cytokine inducible SH2 containing protein)
- CNN1 (calponin 1)
- CNTLN (centlein)
- DCAF4 (DDB1 and CUL4 associated factor 4)
- DHX35 (DEAH-box helicase 35)
- ELOVL4 (ELOVL fatty acid elongase 4)
- EPHB6 (EPH receptor B6)
- EPN3 (epsin 3)
- ERAP2 (endoplasmic reticulum aminopeptidase 2)
- ERN2 (endoplasmic reticulum to nucleus signaling 2)
- EYA4 (EYA transcriptional coactivator and phosphatase 4)
- FBXO2 (F-box protein 2)
- FBXO46 (F-box protein 46)
- FKBP5 (FKBP prolyl isomerase 5)
- FSD1 (fibronectin type III and SPRY domain containing 1)
- FUT1 (fucosyltransferase 1 (H blood group))
- GABBR1 (gamma-aminobutyric acid type B receptor subunit 1)
- GPRASP3 (G protein-coupled receptor associated sorting protein family member 3)
- HELZ (helicase with zinc finger)
- HOXA1 (homeobox A1)
- IL7 (interleukin 7)
- KDM7A (lysine demethylase 7A)
- KMT5A (lysine methyltransferase 5A)
- KRT34 (keratin 34)
- KRT8P12 (keratin 8 pseudogene 12)
- LMNB2 (lamin B2)
- LOC157562
- LRFN3 (leucine rich repeat and fibronectin type III domain containing 3)
- LRRK1 (leucine rich repeat kinase 1)
- LUC7L (LUC7 like)
- LY6D (lymphocyte antigen 6 family member D)
- MANBA (mannosidase beta)
- MED31 (mediator complex subunit 31)
- MNX1 (motor neuron and pancreas homeobox 1)
- MRM1 (mitochondrial rRNA methyltransferase 1)
- MRPL44 (mitochondrial ribosomal protein L44)
- NAALAD2 (N-acetylated alpha-linked acidic dipeptidase 2)
- NDUFAF7 (NADH:ubiquinone oxidoreductase complex assembly factor 7)
- NFKBIL1 (NFKB inhibitor like 1)
- NME5 (NME/NM23 family member 5)
- NPFFR1 (neuropeptide FF receptor 1)
- P3H2 (prolyl 3-hydroxylase 2)
- PARP3 (poly(ADP-ribose) polymerase family member 3)
- PCOLCE (procollagen C-endopeptidase enhancer)
- PLCD1 (phospholipase C delta 1)
- PLEKHG6 (pleckstrin homology and RhoGEF domain containing G6)
- PLEKHO1 (pleckstrin homology domain containing O1)
- POLL (DNA polymerase lambda)
- POMT2 (protein O-mannosyltransferase 2)
- PPM1G (protein phosphatase, Mg2+/Mn2+ dependent 1G)
- PPP4R3B (protein phosphatase 4 regulatory subunit 3B)
- PPT2 (palmitoyl-protein thioesterase 2)
- PTK7 (protein tyrosine kinase 7 (inactive))
- RAB17 (RAB17, member RAS oncogene family)
- RAB5B (RAB5B, member RAS oncogene family)
- RECQL4 (RecQ like helicase 4)
- RFWD3 (ring finger and WD repeat domain 3)
- ROM1 (retinal outer segment membrane protein 1)
- RUSC2 (RUN and SH3 domain containing 2)
- RWDD2A (RWD domain containing 2A)
- SCN1B (sodium voltage-gated channel beta subunit 1)
- SH2D4A (SH2 domain containing 4A)
- SIRAL2 (SIR2 antiphage like 2)
- SKA1 (spindle and kinetochore associated complex subunit 1)
- SLC12A7 (solute carrier family 12 member 7)
- SLC20A2 (solute carrier family 20 member 2)
- SLC25A23 (solute carrier family 25 member 23)
- SND1-IT1 (SND1 intronic transcript 1)
- SPIDR (scaffold protein involved in DNA repair)
- SPRYD7 (SPRY domain containing 7)
- SSBP3 (single stranded DNA binding protein 3)
- STEAP4 (STEAP4 metalloreductase)
- THBS3 (thrombospondin 3)
- THOP1 (thimet oligopeptidase 1)
- TMEM156 (transmembrane protein 156)
- TOR4A (torsin family 4 member A)
- TUBB2B (tubulin beta 2B class IIb)
- USP5 (ubiquitin specific peptidase 5)
- YY2 (YY2 transcription factor)
- ZFHX3 (zinc finger homeobox 3)
- ZNF222 (zinc finger protein 222)
- ZNF532 (zinc finger protein 532)
- ZNF671 (zinc finger protein 671)
- ZNF76 (zinc finger protein 76)
